Organism: Homo sapiens
Source: Enrichr library LINCS L1000 Chem Pert
Set type: genes differentially expressed after treatment with a drug or compound
Resource: https://clue.io/

Up-regulated or higher (45):
SLC1A4, KDM5D, PRKCA, GLS, TST, ASNS, DDX3Y, ALDOC, CLIC4, WIPI1, ALDH2, DHCR24, SLC7A11, CKAP4, MAGED2, SORBS3, GNAS, NREP, H1-0, ASS1, PSAT1, FADS1, RPS4Y1, IDH1, INSIG1,
GLRX, EIF1AY, TSC22D3, MSMO1, PRUNE2, PYCR1, SCNN1A, NUPR1, HMGCS1, CEACAM6, BASP1, RAB31, DDIT4, PCK2, SQSTM1, EIF4EBP1, CALM1, PHGDH, SCD, HERPUD1

Down-regulated or lower (29):
- TFPI2 (tissue factor pathway inhibitor 2)
- CLU (clusterin)
- PLAT (plasminogen activator, tissue type)
- MMD (monocyte to macrophage differentiation associated)
- CAST (calpastatin)
- SMC1A (structural maintenance of chromosomes 1A)
- P2RX5 (purinergic receptor P2X 5)
- CAV1 (caveolin 1)
- EIF1AX (eukaryotic translation initiation factor 1A X-linked)
- GREM1 (gremlin 1, DAN family BMP antagonist)
- SPARCL1 (SPARC like 1)
- PUDP (pseudouridine 5'-phosphatase)
- XIST (X inactive specific transcript)
- WNT5A (Wnt family member 5A)
- ACTG2 (actin gamma 2, smooth muscle)
- MAN1A1 (mannosidase alpha class 1A member 1)
- DIO2 (iodothyronine deiodinase 2)
- SYCP2 (synaptonemal complex protein 2)
- MYCBP (MYC binding protein)
- EGR3 (early growth response 3)
- SAT1 (spermidine/spermine N1-acetyltransferase 1)
- ANO1 (anoctamin 1)
- F2RL1 (F2R like trypsin receptor 1)
- IL33 (interleukin 33)
- LOXL2 (lysyl oxidase like 2)
- ELK3 (ETS transcription factor ELK3)
- ACP3 (acid phosphatase 3)
- RND3 (Rho family GTPase 3)
- PDLIM3 (PDZ and LIM domain 3)

Gene set: LJP006 HT29 24H-PD-173074-10
